Gene list: testosterone_mouse_bed nucleus of the stria terminalis/preoptic area_GSE49986_ligand:282
Species: Mus musculus
Database: Enrichr library Ligand Perturbations from GEO
Study: GSE49986
Set type: genes differentially expressed after treatment with a ligand
Resource: http://www.ncbi.nlm.nih.gov/geo/

Up-regulated or higher (300):
Ngfr, Scamp4, Cdc42ep2, Rtl8c, Cdk5rap3, Ndrg4, C1qbp, Apcdd1, Clic6, Klf2, Capns1, Acy1, Lmf1, Npy, Anxa11, Pdlim4, Vat1, Vtn, Gnai2, Adss1, Myl6b, Wbp2, Bmerb1, Fjx1, Slc38a5,
S100a8, Rundc3a, Bcan, Hyal2, Lmo4, Btg1, Lhx8, Pemt, Rtl8b, Dcps, Dctn1, Rp9, Snap47, Slc38a3, C1qtnf12, Snx24, Ldb1, Abhd4, Atp6v1d, H2ax, Serpina3n, Gpx7, Bid, Marcksl1, Serpinf1,
Slc50a1, Lgals1, Kcnk1, Marchf2, Gal, Fbxo2, Isyna1, Fam89b, Cbs, Zfp653, Nsg1, Cln3, Acrbp, Zbtb17, Rpl28, Igfbp7, Dapk3, Hspbp1, Agfg2, Xpa, Chchd5, Aldh1l1, Nfyc, Eif6, Nob1,
Nherf1, Alg14, Nefm, Fkbp9, Gdf10, Vps37b, Depp1, Rpp25, Pou3f1, Clu, Igfbp2, Grhpr, Pfdn4, Anxa2, Fbxl6, Dbp, Shd, Btbd6, Slco1c1, Tpst1, Niban2, Xist, Anxa6, Prr7, Ino80b,
Litaf, Fam181b, Phlda1, Trf, Snrpa, Ube2m, Mrpl4, Fndc10, Xbp1, Sfxn3, Tle5, Chchd10, Fam20a, Slc14a2, Vim, Ap5s1, Pglyrp1, Gtpbp6, Eno1, Tmem158, Ca11, Ttr, Ly6e, Ptms, Msto1,
Slc29a4, Ik, Eif3c, Fkbp1a, Apoe, H2-DMa, Fdps, Slc6a11, Cdca7, Nup42, Srm, Zfp688, Gapdh, Dad1, Cpne9, Mbd3, Ctxn1, Atp6v0d1, Dennd6b, Trappc1, Hmgcs2, Gal3st1, Map2k2, Cotl1, Slc2a1,
Erdr1x, Esam, Tubb6, Sppl2b, Pltp, 4930453N24Rik, Acd, Scand1, Ly6h, Impdh2, Slc10a4, Plvap, P2ry6, Sod2, Nabp2, Slc25a39, Zyx, Slc6a9, Nkx2-1, Ino80e, Hps5, Yif1b, Ca4, Atp6v0c, Tmem106c,
Anapc7, Snx32, Micu1, Mcee, Bscl2, Ptma, Crtap, Grina, Zdhhc6, Septin5, Cdkn1c, Dio3, Rab11b, Zfpm1, Gng8, Amn, Cimip2c, Ap2s1, Ccdc85b, Adck1, Rnpepl1, Eva1b, Aco2, Igfbp4, Npas1,
Cck, Ruvbl2, Tmem176b, Tmem267, Crip2, Rprml, Ecrg4, Rab35, Hsf1, Prok2, Pgls, Ppp1r1b, Ndufa10, Apod, Ubl7, Cox6a2, Ccdc124, Cog8, Dctn5, Cited4, Bcl11a, S100a9, Ephx1, Llgl1, Prelid1,
Eef1a2, Rnf208, Tceal3, Fgf17, Nbl1, Pmm1, Apex1, Brf2, Nrsn2, Mfsd2a, Pi4k2a, Gdap1l1, Eri3, Copz1, Samd10, Mzt2, Haghl, Tagln3, Ogfod3, Edf1, Tecr, Noc4l, Map1lc3a, Hba-a1, Tpi1,
Med25, Vps25, Abhd8, Rras, Med27, Rnf181, Thop1, Mtx1, Itpka, Galt, Ndufb5, B4galt3, Ifitm3, Tubb2a, Eid2, Cdk2ap2, Nts, Htra1, Gfra4, Rpp25l, Dctn6, 1810009N02Rik, Ndufs2, Tubb4a, Btbd3,
Pcsk1n, Ramp2, Sh3bgrl3, Snx17, 1700088E04Rik, Mgat4b, Fzd10, Ttyh1, Otub1, Cebpb, Cimap1b, Rnasek, Dtx3, Ndufa6, Pias4, Fgfbp3, Hpcal1, H1f10, Cartpt, Mras, Zdhhc4, Cplx1, Gng2, Vps37d, Dxo

Down-regulated or lower (300):
Chlsn, Dnaaf9, 4933427D14Rik, 5730409E04Rik, 6430411K18Rik, Aak1, Abca3, Abtb3, Ackr1, Acvr2b, Adam19, Adcy1, Adgra1, Adgrb3, Adgrl1, Adgrl3, Aff4, Agap1, Agps, Agrn, Ahdc1, AI413582, Akap6, Akap9, Alcam,
Alk, Alkbh8, Als2, Ank2, Ankrd12, Ap2a2, Appbp2, Arhgap12, Arhgap20, Arhgap32, Arhgap35, Atg2b, Atp2a2, Atp2b2, Atp6v1a, Atp8a1, Atp9a, Atxn1, Brinp1, Brwd1, Btg4, Cachd1, Cacna1g, Cacna2d1, Cadps2,
Cask, Ccar1, Ccdc88a, Cd99l2, Cdk13, Celsr2, Celsr3, Cemip2, Chd5, Chd8, Chl1, Chodl, Chrna4, Chuk, Cnst, Cntn1, Cntnap5b, Cobl, Cog2, Cox7a1, Crhbp, Ctnnal1, Arfgef3, D130043K22Rik, D5Ertd579e,
Daam1, Dcaf7, Dcx, Ddx3y, Dgkb, Dgkg, Dhx57, Dlat, Dlg3, Dnajc24, Dnajc27, Dnmt1, Dpp10, Dpp8, Dst, Dusp22, Dync1h1, Ebf2, Eif3a, Elavl3, Elfn2, Elovl6, Elp1, Ep300, Ep400,
Erich5, Exoc4, Exoc8, Fam117b, Fam171a1, Fam76a, Fbp1, Fbxl5, Fign, Fndc3b, Fstl4, Gabrb1, Gh, Ghrh, Glg1, Gpbp1, Gpr158, Gria2, Grp, Gsk3b, Hcfc1, Hdac4, Heatr1, Hebp1, Herc2,
Hic2, Hsd3b2, Igdcc4, Igfbp5, Igsf3, Ints1, Itpr1, Kalrn, Kat6b, Kcnma1, Kdm6a, Kif13a, Kif21a, Kiss1, Klhdc10, Kndc1, Large1, Lars1, Lhx9, Lpin2, Lpl, Lrrtm2, Lsm7, Mapkbp1, Mapt,
Mdga2, Mmp16, Mtf2, Mtor, Mtrex, Mycbp2, Myh10, Myo7a, Mysm1, Myt1l, N4bp2, Nav1, Ncor1, Ndst1, Neo1, Nfat5, Nfe2l1, Nr2f2, Nrxn3, Nucleolin, Onecut2, Oprk1, Osbp2, Oxr1, Pakap,
Papola, Pcdh17, Pcgf6, Pclo, Pdgfra, Pgm2l1, Picalm, Pik3r1, Pik3r3, Plekha5, Plp1, Plxna2, Pmch, Polr2k, Ppm1e, Ppm1l, Ppp1r9a, Prf1, Prkcb, Prrc2a, Prrc2b, Psg23, Psme4, Ptges3, Ptprd,
Ptprf, Ptprk, Ptpro, Ptprs, Ptprt, Rab9b, Rapgef6, Rasa1, Rbm43, Reln, Rev3l, Rgs17, Rgs4, Rhbdl2, Rictor, Rims2, Robo1, Runx1t1, Ryr3, S100a13, Sap130, Scn1a, Sdhd, Sdk1, Sec16a,
Sec24b, Sema5a, Senp8, Sh3bgrl, Shprh, Skil, Slc12a6, Slc22a23, Slc25a12, Slc41a2, Slit2, Smarca2, Smc6, Smg1, Snhg11, Snrnp200, Snx30, Sorcs3, Sorl1, Sox5, Sptbn2, Srrm2, Stt3a, Sv2b, Synrg,
Syt4, Tdrd6, Tenm1, Tenm4, Tmed8, Tmem132e, Tmem141, Tmem242, Tmem62, Tmod2, Tnrc6a, Tnrc6c, Tox4, Tpp2, Tpr, Tro, Trp53bp1, Tsn, Tulp4, Ubr1, Ubr5, Ugcg, Unc13b, Unc5c, Usp28,
Usp29, Vezt, Wdr47, Wnk1, Xlr4a, Xpr1, Zbtb7c, Zc3h13, Zcchc14, Zcchc7, Zdhhc17, Zfc3h1, Zfhx2, Zfhx3, Zfhx4, Zbtb35, Zfp157, Zfp263, Zfp608, Zfp704, Zfp871, Zfpm2, Zfp318, Zfp638, Zxda
